Organism: Homo sapiens
Source: DSigDB
Evidence: expression signature from Connectivity Map microarrays

Up in HL60 cells (2):
RCC1, SRSF10

Compound: brinzolamide
